CPC017 A549 6H-mdl-28170-10.0
Homo sapiens, Enrichr library LINCS L1000 Chem Pert

Set type: genes differentially expressed after treatment with a drug or compound
Resource: https://clue.io/

Up-regulated or higher (36):
- BCAT1 (branched chain amino acid transaminase 1)
- AGL (amylo-alpha-1,6-glucosidase and 4-alpha-glucanotransferase)
- NOX4 (NADPH oxidase 4)
- HBB (hemoglobin subunit beta)
- HFE (homeostatic iron regulator)
- GAS8-AS1 (GAS8 antisense RNA 1)
- CAMK2B (calcium/calmodulin dependent protein kinase II beta)
- CLU (clusterin)
- COPS7B (COP9 signalosome subunit 7B)
- BTBD3 (BTB domain containing 3)
- SOX4 (SRY-box transcription factor 4)
- TBC1D16 (TBC1 domain family member 16)
- IGHA1 (immunoglobulin heavy constant alpha 1)
- ENSA (endosulfine alpha)
- ADAMTS7 (ADAM metallopeptidase with thrombospondin type 1 motif 7)
- CALU (calumenin)
- DDB1 (damage specific DNA binding protein 1)
- ASPH (aspartate beta-hydroxylase)
- CLCNKB (chloride voltage-gated channel Kb)
- NTRK2 (neurotrophic receptor tyrosine kinase 2)
- CRADD (CARD and death domain containing adaptor protein)
- BRCA1 (BRCA1 DNA repair associated)
- ATG12 (autophagy related 12)
- FOXG1 (forkhead box G1)
- ARHGAP33 (Rho GTPase activating protein 33)
- MIA2 (MIA SH3 domain ER export factor 2)
- ARHGAP28 (Rho GTPase activating protein 28)
- ZP2 (zona pellucida glycoprotein 2)
- CCDC81 (coiled-coil domain containing 81)
- NPM1 (nucleophosmin 1)
- DCAF6 (DDB1 and CUL4 associated factor 6)
- NOX5 (NADPH oxidase 5)
- EPHA3 (EPH receptor A3)
- CBFA2T2 (CBFA2/RUNX1 partner transcriptional co-repressor 2)
- CEP68 (centrosomal protein 68)
- MTCL1 (microtubule crosslinking factor 1)

Down-regulated or lower (43):
- HSPA13 (heat shock protein family A (Hsp70) member 13)
- GGCX (gamma-glutamyl carboxylase)
- NT5DC2 (5'-nucleotidase domain containing 2)
- ITSN1 (intersectin 1)
- DECR2 (2,4-dienoyl-CoA reductase 2)
- CTTN (cortactin)
- NOP14-AS1 (NOP14 antisense RNA 1)
- SNHG20 (small nucleolar RNA host gene 20)
- EPS8L1 (EPS8 signaling adaptor L1)
- DNAJC4 (DnaJ heat shock protein family (Hsp40) member C4)
- AFF1 (ALF transcription elongation factor 1)
- IMPG1 (interphotoreceptor matrix proteoglycan 1)
- ATP6V0E1 (ATPase H+ transporting V0 subunit e1)
- ARHGAP26 (Rho GTPase activating protein 26)
- MYDGF (myeloid derived growth factor)
- PLXNA1 (plexin A1)
- CDC42 (cell division cycle 42)
- ADK (adenosine kinase)
- ABCB6 (ATP binding cassette subfamily B member 6 (LAN blood group))
- KCNK7 (potassium two pore domain channel subfamily K member 7)
- SLC29A1 (solute carrier family 29 member 1 (Augustine blood group))
- SEC61A2 (SEC61 translocon subunit alpha 2)
- RPA1 (replication protein A1)
- IL16 (interleukin 16)
- NPEPL1 (aminopeptidase like 1)
- CHRNA2 (cholinergic receptor nicotinic alpha 2 subunit)
- CD80 (CD80 molecule)
- RREB1 (ras responsive element binding protein 1)
- ERC2-IT1 (ERC2 intronic transcript 1)
- ICOS (inducible T cell costimulator)
- SPINK2 (serine peptidase inhibitor Kazal type 2)
- ABR (ABR activator of RhoGEF and GTPase)
- STUM (stum, mechanosensory transduction mediator homolog)
- LDB3 (LIM domain binding 3)
- CDK6 (cyclin dependent kinase 6)
- APEH (acylaminoacyl-peptide hydrolase)
- SNTB2 (syntrophin beta 2)
- SOX11 (SRY-box transcription factor 11)
- AKR1C3 (aldo-keto reductase family 1 member C3)
- REEP4 (receptor accessory protein 4)
- HMOX2 (heme oxygenase 2)
- OR2W1 (olfactory receptor family 2 subfamily W member 1)
- CIB2 (calcium and integrin binding family member 2)
